Gene list: Bestatin (hydrochloride)_H4
Species: Homo sapiens
Database: Harmonizome dataset Tahoe Therapeutics Tahoe 100M Perturbation Atlas
Description: Bestatin (hydrochloride) perturbation in H4 cell line (Tahoe Therapeutics)
Set type: drug perturbation
Association: gene-drug perturbation associations by differential expression of gene following drug perturbation
Measurement: gene expression by RNA-seq

Increased expression (100):
KYNU, PLEC, HSP90AB1, AKAP12, CANX, APP, CALR, FAM20C, CYP1B1, MYH9, PPP1R15A, ERRFI1, PKM, SEPTIN9, NAMPT, LOC102724023, MCL1, VEGFA, DGKD, INTS6, LRP1B, SDC4, GPBP1, CCPG1, TBC1D8,
ABCA1, RPL37A, DIAPH2, NPAS2, DDIT4, HLA-B, INHBA, AHRR, APLP2, IFIH1, LAMC1, RPL31, GOLGA3, SPARC, THBS1, IFIT2, NFE2L1, CHMP5, GIGYF2, SAMD4A, VGF, NQO1, RPL19, STC2, CDH13,
EEF1G, HERPUD1, EIF4A2, LDHA, SLC1A5, RAI14, SMAD3, CDV3, FLNA, PRKAR1A, KIF16B, ARRDC3, VMP1, NPM1, DGKI, TSC22D1, MAGI2, ENO2, PRKCSH, TAF15, MMP14, LIMS1, TNIP1, POLR2A, FAT1,
KTN1, DNAH5, CHD4, KLF10, C1S, MB21D2, LARP1B, PCMTD1, EGR1, WARS1, MLEC, ECE1, CCDC6, HDAC4, PRELID2, RPL3, TOP1, OGDH, GTPBP2, LOC112694756, IER3, PDCD6, PHLDA1, SOD2, GYPC

Decreased expression (100):
GAPDH TMSB10 MT2A COL6A3 VIM HSPA5 TRIO MAP1B MT1X NDRG1 DLG1 CD44 ANKRD11 NALF1 ZC3HAV1 FN1 GBE1 TAS2R14 PDE4D SBF2 MDM2 GRB10 EGFR EIF4G2 AVL9
IGFBP5 CDK13 EHBP1 DST SEMA5A GOLGA4 GNAS ANKRD17 STK17A CALD1 GNB1 NF1 RPS6 NIPBL RPLP2 RPL34 HIBADH CBX3 DTNA IKBIP PRRC2C HELZ CLTC SNX13 LOX
TEAD1 NSD2 SEC61G S100A10 OSMR FBXW7 ZNF148 ITGA2 PTPN14 BIRC6 PTK2 RASA2 USP47 RPLP1 MKLN1 FAM13A SCAF11 ANKRD28 SEMA3A AP3B1 RPS19 ASPH LRRFIP1 SRSF11 TRIP12
PHF21A SON TMEM263 TMBIM6 MAP3K2 CALU CALN1 TUBB IGF2BP3 ANKIB1 PDS5A NFAT5 PHIP PTPRG LGALS1 ASAP1 LCORL DOCK1 SEPTIN7 TRA2A MAP4K3 SLC25A36 NUP153 SEC23A VEGFC
